BRD-A94377914_-666_HEPG2_6.0_h_10.0_um
Homo sapiens, Harmonizome dataset LINCS L1000 CMAP Signatures of Differentially Expressed Genes for Small Molecules

Set type: small molecule perturbation
Association: gene-small molecule associations by differential expression of gene following small molecule perturbation
Measurement: gene expression by L1000 assay

Increased expression (122):
FOXO4, CORO1A, GLRX, TGFB1, TUBA4A, LDHB, BASP1, SLC14A1, RNF167, BLNK, PTPRD, HERPUD1, JCHAIN, CALM1, MXRA7, MGP, COL8A2, TMEM158, MTMR11, LTA4H, PLAU, OLFM1, ACOT7, FXYD6, TUBA1A,
TRIB2, TRIM36, CCL4, PADI2, ANKRD46, CYB5R1, TMEM255A, MT1X, RGS10, PRKAR2B, S100A9, SGK1, SC5D, CD9, TNFSF10, STX1A, GNAI2, LCK, BTG2, HMGCR, CCND3, NBL1, IGFBP5, ADGRE5, IGL,
NTRK2, FGL2, MSMO1, IRF8, KCNJ2, XIST, VAMP1, ITM2C, HSPA1A, 1060P11.3, ASPN, SLC1A1, AQP1, GRN, RIMS3, TM6SF1, ATP6V1C1, MAF, QPCT, ICAM1, S100A8, C1QB, TMEM35A, MAPT, H2BC5,
HMGCS1, TMEM41B, PBXIP1, PNMA8A, ROGDI, CITED2, BNIP3L, SLC9A6, PTN, HSPA2, ALDOC, VCAM1, SMPDL3A, LGALS3, COTL1, SRD5A1, IDI1, TXNIP, CAPG, DHCR7, NR4A2, ACAD8, TRIM2, LRRC17, BIK,
NOSIP, FDFT1, G0S2, CRABP1, PLA2G15, SCD, RAD9A, CLIC4, TYROBP, TUFT1, REEP1, CYBB, CLEC2B, RAMP1, SLC2A5, TIMP3, TARP, CDKN1C, SCPEP1, ITM2A, UCP2, WLS

Decreased expression (89):
AKR1C2, AKR1C3, ANP32B, APOA1, APOA2, ATF1, ATF5, BAZ1A, BEX1, BTG1, CA12, CCNA2, CCND1, COCH, DARS1, DHRS2, DKK1, DLC1, DSP, ECPAS, EPCAM, ERBB3, EREG, F5, FGA,
FGB, FGG, FOSL1, GABPB1, GAS2, GBE1, GPC3, GTF2H5, HDDC2, IGFBP1, IL1R2, IRAK1, KEAP1, LAMB1, LAMC1, LAPTM4B, LOX, MAP3K4, MAP4K5, MAPK6, MTR, NFKBIA, NR2F6, NRIP1, NSMAF,
NUP62, PAXIP1, PHLDA1, PIR, PLA1A, PLK1, PRAME, PRDX4, PRR7, PTX3, RAD23B, RBP4, RCN1, SENP6, SINHCAF, SLC25A15, SLC39A8, SLC7A11, SRC, SRSF1, STXBP2, SUV39H1, TCERG1, TENT5A, TF,
TGFBR2, THBS1, TOX3, TPM4, TRMT11, UBE2E3, USP22, USP3, USP7, WWP1, XBP1, ZBTB20, ZBTB38, ZHX2
